Region-Specific Innate Antiviral Epididymis GSE104944 1
Homo sapiens, Enrichr library RNAseq Automatic GEO Signatures Human

Study: GSE104944
Set type: genes differentially expressed between conditions of a GEO RNA-seq study

Up-regulated or higher (250):
ENSA, PERP, TUNAR, THBD, XPC, ARHGAP21, SPAG5, NTN4, MDK, TGFBR2, TOP2B, MGAT4A, SLC6A14, ACO2, ZNF83, OGA, CYP1B1, F2R, ZNF652, NCAPG2, FAM3C, TSC22D1, SCD5, SF3B2, ECE1,
MESD, DCTN2, TGFBI, PTPRD, TYMS, ACO1, SLC26A2, TPM4, FAM32A, ZNF721, FOXP4, RP5-862P8.2, PRDX4, HABP4, CAV1, EIF3F, CTNNAL1, GNAI2, TOP2A, PLXNA1, SHLD2, SLC44A2, TOMM22, CARHSP1, CFTR,
STX12, ZDHHC18, SBSPON, ZNF629, TNFRSF10D, CASP7, GANAB, SVIL, WSB1, PTPRJ, MKI67, SHCBP1, KIF1C, GXYLT1, ZYX, SLC2A4RG, PAFAH1B2, CDK14, PPL, UPP1, DOCK11, PTPRB, CCN1, HDAC1, CLDN11,
EMP1, BICD2, COTL1, CDK6, CDK16, MMP2, CAVIN1, FKBP5, STAT3, GNPDA1, SETD7, LTBP2, COL4A1, GYS1, EPHB2, EDN1, SERPINA1, SPNS2, TGFB2, TNFRSF21, TBX2, GFRA1, TFDP1, MAP4K4, DPY19L1,
B4GALT1, BIRC5, CCDC80, MFSD6, TTLL3, MMP24, SHH, CLDN2, ZNF117, G3BP2, MEX3A, WFDC2, RRM2, KHNYN, RESF1, RARRES1, IFT27, SDC4, COL8A1, CDH2, ABCC3, ICMT, ATRX, ACTB, TNC,
MYBL2, TRIOBP, CLDN1, NKD1, TAGLN2, AQP9, HMGN2, HHIP, EPAS1, THAP12, PTPRG, EXTL3, PRC1, CXCL6, GRB10, HMGB2, ITGB6, CTTN, ADGRL3, SLC43A2, ERLIN2, ZNF761, NDUFS2, ADAM15, WWC1,
SLC6A8, DYSF, IGFBP5, ANXA6, PLOD2, MICAL2, VOPP1, CDS2, SEPTIN8, STEAP3, CUX1, IGFBP4, SLC46A3, PSD3, ZBED2, LBR, LONP1, SERPINA3, NHSL3, ZNF678, CHST3, PMEPA1, VMP1, DEPDC1, CBX5,
STK38, WDR1, BCL2L1, FBN2, MCM7, RAD23A, RASA3, SOD2, SIPA1L1, NCAM1, PTPRF, CFI, TM4SF18, ANLN, CTSH, GPX3, CPM, CNN2, CLIP1, GALNT2, WBP11, IL13RA1, CHST15, ERO1A, CNN1,
C2CD2, TM4SF1, SOCS3, LPCAT1, AOX1, MYL9, GLS, MRFAP1, FSTL3, ASS1, PROS1, ZNF544, LEPR, TUFT1, LTF, CENPF, VPS25, CPD, TGFBR1, CD24, PGM2L1, RELN, VANGL1, NOLC1, RWDD4P2,
TLE5, BUB1B, SCIN, TUBA1C, NUSAP1, TFPI2, NEDD9, PCNX3, USP22, CADM3, GTF3A, PRSS23, MIMS2, TRAF3, MT1L, ZSCAN29, CXCL1, TNS3, ANXA1, SLC9A7, MSRB3, DCDC2, CCN2, LPP, KRT18

Down-regulated or lower (250):
ABCE1, ACLY, ADAM28, AGPAT5, ALCAM, ANPEP, AQP1, ARL6IP1, ATF5, ATN1, ATP10D, ATP1A1, ATP2C1, ATP8A2, ATP8B2, B2M, BAIAP2L2, BET1, BST2, CAPZB, CCL20, CD68, CD82, CDKAL1, CDKN1A,
CDV3, CEP192, CHRD, CKB, CMPK2, CPXM1, CSGALNACT1, CTSC, CTSS, CYP4F11, DCBLD2, DCN, DDI2, DDX52, DHCR7, DHX8, DICER1, DNAJC13, DPP4, DRC10, EBNA1BP2, EGLN1, EIF2AK2, EIF4EBP2, ENPP4,
ENTPD3, EPS15L1, EPSTI1, EVC, FAM222B, FAT2, FEM1C, FGB, FGFBP1, FRS2, FSTL1, GABRQ, GDF15, GMPR, GNE, GNPTAB, GPX8, GSR, H1-0, HELZ2, HERC5, HLA-A, HLA-B, HLA-C, HLA-E,
HLA-F, HLA-H, HMGCS1, HOOK1, HPSE, HSH2D, HSPA5, HYOU1, IFI27, IFI35, IFI6, IFIH1, IFIT1, IFIT2, IFIT3, IFIT5, IFITM1, IFITM2, IL11, IL1R1, IL1RN, IL33, IL4I1, IL6, ISG15,
ISG20, ITPRID2, JADE2, KCNJ15, KHSRP, LAMA3, LAMP3, LAP3, LGALS3BP, LGALS9, LGMN, LIMCH1, LRATD1, LUM, LY6E, MAP2K6, MAPKAPK2, MARK3, MEF2A, MFAP3L, MFSD2A, MINK1, MOV10, MRC2, MRPL42,
MRPS30, MTSS1, MUC13, MX1, MXD1, MYD88, MYO1C, MYO1D, MYOF, NCALD, NDRG1, NDUFA10, NFKBIZ, NLRC5, NPAS2, NT5C3A, NUDT21, NUP54, OAS1, OAS2, OASL, PAPSS1, PARP12, PARP8, PARP9,
PER1, PFKFB4, PHLPP2, PI3, PI4K2A, PIK3AP1, PLSCR1, PNMA8A, PNPLA6, PNPT1, POMP, POU2F2, PPM1K, PPP2R1B, PPT2-EGFL8, PRSS8, PSMB9, PSPC1, PSTPIP2, RCOR1, RDH10, RGPD6, RIGI, RNF19B, RORA,
RPS6KB1, RRAD, RSAD2, RTP4, SAMD5, SAMD9L, SAMHD1, SAMTOR, SCARB2, SEC23B, SEC31A, SECTM1, SEMA7A, SENP2, SERPINE2, SFT2D2, SH3BP1, SKIC3, SLAIN2, SLC15A1, SLC15A3, SLC18A2, SLC30A7, SLC31A1, SLC38A12,
SLC5A3, SLCO4A1, SMCHD1, SP110, SPTLC3, SRPK1, SRRM2, SSH1, SSR3, ST6GALNAC4, STAT1, STK24, STK39, SV2A, TAP1, TAP2, TBX18, TCN2, TDG, TGS1, THEMIS2, TLN2, TMCC3, TMED5, TMEM178B,
TMEM62, TNFSF13B, TRANK1, TRIM14, TRIM69, TSC22D3, UBA7, UBAP2L, UBE2L6, UBE2Z, UBFD1, UGCG, UHMK1, USP18, USP38, USP47, WARS1, WDFY1, WSB2, XAF1, YOD1, ZBP1, ZFP36L2, ZFYVE26, ZNHIT6
